Organism: Homo sapiens
Source: Harmonizome dataset Tahoe Therapeutics Tahoe 100M Perturbation Atlas
Set type: drug perturbation
Association: gene-drug perturbation associations by differential expression of gene following drug perturbation
Measurement: gene expression by RNA-seq

Increased expression (100):
COL6A3 MYH9 FLNA ANKRD11 SMAD3 B4GALT5 MED13L MAP4K4 ITGB1 ITGA5 RNF145 TENT5A TRIO SHB ERRFI1 MT1X LMNA UBR5 YWHAQ CSDE1 CADM1 CORO1C NRXN3 AUTS2 PTPN12
KDM6A SMYD3 FYN ARRDC3 RBPJ ATP13A3 GSE1 ACTR3 SPOCK1 PLEC AHR MSN HIVEP2 NUCKS1 SP3 HIF1A PTPN14 SPRED2 MARCHF6 DCBLD2 JAG1 BIRC2 COL6A2 SMOX DPYD
NALF1 SF3B1 TBL1XR1 MEF2A COL7A1 EPAS1 HUWE1 RNF111 AFDN ARL6IP1 ANKRD36C MICAL3 SRRM2 NCOA3 MB21D2 PCCA SAR1A CXXC5 ZNF292 MAP2K4 ZFPM2 PRDM2 MAML2 SUB1 ACTN1
GNA13 PRELID2 HIVEP3 PTPN1 CCDC14 SSBP2 TNIP1 DIAPH3 DCUN1D3 FBXL7 SYNJ2 TNFAIP3 ANKRD33B SLC20A1 SRGN TNS1 GRB2 EML4 FUBP1 SNAP25 KLC1 CABIN1 WDFY3 ANKRD10 MAP3K4

Decreased expression (100):
- IGFBP3 (insulin like growth factor binding protein 3)
- HSPA5 (heat shock protein family A (Hsp70) member 5)
- HSP90B1 (heat shock protein 90 beta family member 1)
- GAPDH (glyceraldehyde-3-phosphate dehydrogenase)
- SERPINE2 (serpin family E member 2)
- VIM (vimentin)
- TMSB10 (thymosin beta 10)
- FN1 (fibronectin 1)
- FTL (ferritin light chain)
- HLA-B (major histocompatibility complex, class I, B)
- AKAP12 (A-kinase anchoring protein 12)
- STC1 (stanniocalcin 1)
- CANX (calnexin)
- IL6 (interleukin 6)
- MT2A (metallothionein 2A)
- TGFBI (transforming growth factor beta induced)
- PDIA3 (protein disulfide isomerase family A member 3)
- CXCL8 (C-X-C motif chemokine ligand 8)
- B2M (beta-2-microglobulin)
- TPT1 (tumor protein, translationally-controlled 1)
- FTH1 (ferritin heavy chain 1)
- CALU (calumenin)
- RABGEF1 (RAB guanine nucleotide exchange factor 1)
- LMAN1 (lectin, mannose binding 1)
- AKAP9 (A-kinase anchoring protein 9)
- SEC31A (SEC31 homolog A, COPII component)
- PTMA (prothymosin alpha)
- EIF1 (eukaryotic translation initiation factor 1)
- LOX (lysyl oxidase)
- ERO1A (endoplasmic reticulum oxidoreductase 1 alpha)
- TAX1BP1 (Tax1 binding protein 1)
- GARS1 (glycyl-tRNA synthetase 1)
- ITGA2 (integrin subunit alpha 2)
- TIMP3 (TIMP metallopeptidase inhibitor 3)
- MORF4L2 (mortality factor 4 like 2)
- P4HB (prolyl 4-hydroxylase subunit beta)
- SEMA5A (semaphorin 5A)
- PLOD2 (procollagen-lysine,2-oxoglutarate 5-dioxygenase 2)
- HM13 (histocompatibility minor 13)
- HSPA9 (heat shock protein family A (Hsp70) member 9)
- PDIA4 (protein disulfide isomerase family A member 4)
- GOLGA4 (golgin A4)
- ASPH (aspartate beta-hydroxylase)
- CSNK1A1 (casein kinase 1 alpha 1)
- TMEM158 (transmembrane protein 158)
- CALR (calreticulin)
- ZSWIM6 (zinc finger SWIM-type containing 6)
- EGFR (epidermal growth factor receptor)
- ENO1 (enolase 1)
- RPL34 (ribosomal protein L34)
- PDIA6 (protein disulfide isomerase family A member 6)
- HLA-C (major histocompatibility complex, class I, C)
- RPL35A (ribosomal protein L35a)
- HDLBP (high density lipoprotein binding protein)
- NDRG1 (N-myc downstream regulated 1)
- ZMYND8 (zinc finger MYND-type containing 8)
- CDH13 (cadherin 13)
- CCNI (cyclin I)
- IGFBP7 (insulin like growth factor binding protein 7)
- RPLP1 (ribosomal protein lateral stalk subunit P1)
- S100A10 (S100 calcium binding protein A10)
- TM4SF1 (transmembrane 4 L six family member 1)
- ZBTB20 (zinc finger and BTB domain containing 20)
- RPS6 (ribosomal protein S6)
- COL6A1 (collagen type VI alpha 1 chain)
- RPS12 (ribosomal protein S12)
- BZW2 (basic leucine zipper and W2 domains 2)
- PTGES2 (prostaglandin E synthase 2)
- LOXL2 (lysyl oxidase like 2)
- VCL (vinculin)
- MXI1 (MAX interactor 1, dimerization protein)
- GFPT1 (glutamine--fructose-6-phosphate transaminase 1)
- VDAC1 (voltage dependent anion channel 1)
- ACTG1 (actin gamma 1)
- ZKSCAN1 (zinc finger with KRAB and SCAN domains 1)
- IARS1 (isoleucyl-tRNA synthetase 1)
- COL1A2 (collagen type I alpha 2 chain)
- AHNAK (AHNAK nucleoprotein)
- MTDH (metadherin)
- CALD1 (caldesmon 1)
- RAB2A (RAB2A, member RAS oncogene family)
- HERPUD1 (homocysteine inducible ER protein with ubiquitin like domain 1)
- MAP4 (microtubule associated protein 4)
- OXR1 (oxidation resistance 1)
- FNIP1 (folliculin interacting protein 1)
- UBC (ubiquitin C)
- RPS8 (ribosomal protein S8)
- SCFD1 (sec1 family domain containing 1)
- TPM4 (tropomyosin 4)
- CLINT1 (clathrin interactor 1)
- CAVIN1 (caveolae associated protein 1)
- NOP58 (NOP58 ribonucleoprotein)
- P4HA1 (prolyl 4-hydroxylase subunit alpha 1)
- RPS14 (ribosomal protein S14)
- S100A9 (S100 calcium binding protein A9)
- CDK13 (cyclin dependent kinase 13)
- CYP1B1 (cytochrome P450 family 1 subfamily B member 1)
- TTC3 (tetratricopeptide repeat domain 3)
- FGFR1 (fibroblast growth factor receptor 1)
- RPS16 (ribosomal protein S16)

Gene list: Fluvoxamine_SW 1088
Fluvoxamine perturbation in SW 1088 cell line (Tahoe Therapeutics)
